Set: Brucella abortus_human_monocyte-derived dendritic cells_GSE49016_microbe:294
Species: Homo sapiens
Database: Enrichr library Microbe Perturbations from GEO
Study: GSE49016
Set type: genes differentially expressed after infection
Resource: http://www.ncbi.nlm.nih.gov/geo/

Up-regulated or higher (425):
ABTB2, ABTB3, ACSL1, ACTL9, ADAD2, ADM, ADORA2A, AFAP1, AKR1C1, ALX1, AMOTL2, AMPD3, AMZ1, ANKRD1, ANO5, AOX1, AREG, ARID5B, ARK2C, ARL4A, ARL5B, ATF3, B4GALT5, BAMBI, BAZ1A,
BCL2A1, BIRC3, BPIFB4, C11orf96, CALHM6, CAPSL, CCDC140, CCDC179, CCDC196, CCDC54, CCL1, CCL2, CCL20, CCL3, CCL3L3, CCL4, CCL7, CCL8, CCM2L, CCN2, CCNA1, CD274, CD69, CD70, CD80,
CDC42EP2, CDH9, CDKN2B, CEMIP, CES5A, CFAP161, CFAP58-DT, CHML, CHP2, CHRM5, CHRNA2, CHST2, CLCF1, CLDN14, CLDND1, CLEC4E, CMA1, CNKSR1, CNKSR3, COL2A1, CRMA, CSF2, CSF3, CSMD3, CSRNP1,
CSRP2, CXCL1, CXCL10, CXCL11, CXCL2, CXCL3, CXCL5, CXCL6, CXCL8, CXCL9, CYP1A1, CYP27B1, CYP2C9, CYTH3, DCX, DDX60L, DEFB1, DLGAP1-AS4, DNAJB5, DNAJB8, DNAJC6, DNMT3B, DOT1L, DPYSL3, DSP,
DUSP1, DUSP5, DUSP6, DYRK3, E2F7, EBF1, EBI3, EDN1, EFNA5, EGR1, EGR3, EGR4, EHD1, EHD2, EID3, ELOVL7, EMD, ENTHD1, EPHA8, EREG, ESM1, ETS2, ETV7, EXOC3L1, EXT1,
EZH2, F3, FAM124A, FAM167A-AS1, FCAR, FERMT2, FGFBP1, FILIP1L, FLJ32742, FLJ32790, FOSB, FOXA1, FRMD7, FUT4, G0S2, GADD45A, GADD45B, GALNT3, GARIN4, GBP1, GBP4, GBP5, GCH1, GCLM, GCNT4,
GEM, GFPT2, GNG12, GPR132, GPR84, GPRC5A, GPRC5D, GRAMD1A, GREB1L, GREM1, GREM2, GSDMC, GUCY1A1, GUCY1B1, GUCY1B2, H3C14, H4C1, HBEGF, HCAR2, HCAR3, HDX, HEATR9, HES4, HESX1, HEY1,
HIVEP1, HIVEP2, HOXD13, HSD17B13, HSPA2, HTR1D, ICAM1, IER3, IFIH1, IFNA4, IFNA5, IFNA6, IFNB1, IFNE, IFNL1, IFNL2, IFNL3, IFT56, IL10, IL12A, IL12B, IL15, IL15RA, IL19, IL1A,
IL1B, IL23A, IL2RA, IL32, IL36G, IL6, IL7R, INHBA, INSIG1, INSRR, IRAK2, IRF1, IRF8, ITGB8, JAG1, KANK1, KCNA3, KCNJ4, KCNS3, KDM6B, KIF25-AS1, KITLG, KRTAP4-9, LAD1, LIF,
LINC00158, LINC01093, LOC100126784, LOC100132831, LOC100286922, LOC100505474, LOC100506098, LOC100507140, LOC101928731, LOC440934, LOC554207, LOC644135, LOC645195, LOC653581, LOC730101, LRP2, LRRC32, LRRC38, LY6K, MAGI2-AS3, MAK, MAML2, MAMLD1, MAP2K3, MAP3K8,
MARCKSL1, MASTL, MCOLN2, MET, MGC12916, MIR155HG, MIR1915HG, MMP1, MN1, MROH5, MS4A14, MSC, N4BP3, NAMPT, NBN, NEDD9, NEMP1, NEU4, NEXN, NFKB1, NFKB2, NFKBIA, NFKBID, NFKBIZ, NKX3-1,
NNMT, NOS2, NR4A2, NTNG2, NUDT11, NUDT9P1, NXF5, OASL, OLIG2, OLR1, OR2A7, OR2B6, OR5AK2, OR8D2, OSM, OTUD1, OVOL1, P2RX7, PALM2AKAP2, PANX1, PBX4, PDE4B, PDGFRL, PGAP1, PHACTR4,
PI4K2B, PLAGL2, PLAT, PLAUR, PLEKHM3, PLEKHN1, PLK2, PLK3, PLS3, PLSCR4, PMAIP1, PNLIPRP1, PNRC1, POU2F2, PPP1R15A, PPP1R15B, PRDM1, PRSS23, PSTPIP2, PTGER4, PTGS2, PTPRD, PTX3, RAB39A, RANBP3L,
RASGEF1B, RASSF5, RBPMS2, REL, RFPL1, RHCG, RHOH, RIGI, RIPK2, RIPOR2, RND1, RND3, RNF144B, RNF175, RNF19B, RNF43, RRAD, RRAS2, RSAD2, SAMTOR, SAT1, SCN1B, SEC14L3, SERPINB2, SERPINB4,
SERPINB9, SESTD1, SGIP1, SGMS2, SGPP2, SHANK2, SIAH2, SKIL, SLAMF1, SLC10A1, SLC2A6, SLC39A14, SLC39A8, SLC8A3, SLCO4A1, SLED1, SLN, SNAI1, SNHG15, SNX10, SOCS3, SOD2, SOST, SSTR2, STAP1,
STAT4, STK17A, STX11, STX18-AS1, SYNM, TARP, TAS2R3, TCF7L1, TDRD6, THBD, TLR2, TM4SF1, TMEM217, TMEM47, TMEM88, TNC, TNF, TNFAIP3, TNFAIP6, TNFAIP8, TNFRSF18, TNFRSF4, TNFRSF9, TNFSF10, TNFSF15,
TNFSF18, TNFSF9, TNIP3, TP53TG5, TRAF1, TRAF3IP2, TREM1, TRIP10, TRNP1, TSC22D1, TSC22D2, TSLP, UAP1, UGT2B7, UNC13A, USP12, VEGFC, VSNL1, VWA3B, WNT5A, WTAP, XBP1, ZBTB32, ZC3H12A, ZC3H12C

Down-regulated or lower (175):
ACSBG1, ADGRE4P, ADORA3, AMIGO1, ANKRD20A11P, ANKRD20A12P, ANKRD20A2P, ANKRD20A9P, ANOS1, ANP32CP, ANP32D, ARHGEF40, ARL4C, ASH2L, AURKB, B3GAT1, BAIAP2-DT, BMF, C20orf204, C3orf85, CACNA1E, CACNA2D3, CALML6, CAMKK1, CASP12,
CBX7, CCDC9B, CCR2, CCR6, CD1D, CD22, CEACAM5, CEBPA-DT, CEMP1, CKLF, CNGA1, CXCR2, CYAT1, DACT1, DBP, DKK4, DOCK9, EPHB3, ESPNL, FAM27E2, FAM27E3, FAM47A, FAM78A, FANCE, FBXO10,
FES, FFAR4, FGF11, FLI1, FLJ37035, FLRT2, FNDC5, FOXQ1, FRAT2, FRMD4A, GABBR2, GCNT3, GFAP, GIMAP1, GIMAP7, GLT8D2, GOLGA6C, GOLGA6L10, GOLGA8EP, GPM6A, GPR65, GPRC6A, GUSBP3, H1-1, H4C2,
HAB1, HEXIM2, HHEX, HNRNPA1P27, IER5L, IGSF9B, IL16, IRAG2, IRF2BP2, ISL2, ITPKB, KBTBD11, KBTBD3, KIF24, KRT1, LCN6, LINC00342, LINC00892, LINC01127, LOC100272216, LOC100507131, LOC283701, LRRC25, MAF, MAL,
MBNL2, MELTF-AS1, MICOS10P1, MID1IP1, MLNR, MSH2, MTCL1, MYLIP, NANOG, NDUFB10, NDUFS3, NFE2, NKAIN3, OPRL1, OTULINL, P2RY1, P2RY14, P2RY8, PARP4, PDCD4, PDIK1L, PDK4, PEG10, PIK3IP1, PLIN1,
PLPP6, PNPLA3, POU2AF1, PPAN-P2RY11, PXT1, RAB3A, RFPL1S, RGS14, RGS18, RIMBP3, RRS1, RTN4R, SAMD13, SEMA3G, SETDB2, SH2D3C, SIGLEC12, SLA2, SLC46A2, SORCS1, SOWAHD, SPAG8, SPATA4, SPTAN1, ST8SIA1,
STH, TACC3, TBC1D14, TGM4, TIGD2, TLR5, TMEM120B, TMEM204, TMEM37, TMEM86A, TPSD1, TRIM66, TSPAN8, UCN, USP51, VGLL1, WNT5B, WWC2-AS2, XYLT2, ZC2HC1A, ZFP14, ZHX3, ZNF441, ZNF589, ZNF652
